# CPC015 MCF7 6H-phenolphthalein-10.0

Organism: Homo sapiens
Source: Enrichr library LINCS L1000 Chem Pert
Set type: genes differentially expressed after treatment with a drug or compound
Resource: https://clue.io/

Up-regulated or higher (11):
- ANGPTL2 (angiopoietin like 2)
- AQP1 (aquaporin 1 (Colton blood group))
- ATP2A3 (ATPase sarcoplasmic/endoplasmic reticulum Ca2+ transporting 3)
- BCL2 (BCL2 apoptosis regulator)
- C1QA (complement C1q A chain)
- C6orf47 (chromosome 6 open reading frame 47)
- CD6 (CD6 molecule)
- DNAJB4 (DnaJ heat shock protein family (Hsp40) member B4)
- HNRNPR (heterogeneous nuclear ribonucleoprotein R)
- KAZN (kazrin, periplakin interacting protein)
- ZXDC (ZXD family zinc finger C)

Down-regulated or lower (6):
ASB4 BBIP1 GNAT1 RADX ZZEF1 ZSCAN16
